# FAM60A KD human GSE39733 sample 3034

Organism: Homo sapiens
Source: Enrichr library Gene Perturbations from GEO
Set type: genes differentially expressed after knockdown, knockout, mutation or overexpression of the named gene
Resource: http://www.ncbi.nlm.nih.gov/geo/

Up-regulated or higher (294):
RND3, MGLL, TGFBI, CD59, SERPINE2, IL11, PFKP, ACTN4, C12orf57, PEA15, COL4A2, HSPA2, RPS18, MLPH, CD151, ANTXR1, LAMA5, ALCAM, GDI2, CCN5, NUDT15, IRF2BPL, RPL8, CRIP1, CHST7,
KLHDC2, HNRNPA1P10, GTF3A, SLC25A6, PFN1, GABRA5, HTRA1, STC1, CAVIN1, CD24, SRM, FLNB, NME1-NME2, ATXN10, MYD88, CAMLG, MT1HL1, GRAMD1B, SLC25A3, COL7A1, RNASEK, MYO1E, MSMO1, SYNGR3, RASSF2,
CYFIP1, TMEM147, LBH, ZNF580, SYNGR2, TUBB6, YWHAQ, RIC8A, LGALS1, SUCLG1, NBPF14, LINC00294, SIK1, CTPS1, COL5A2, SURF4, PSAP, RDX, HK1, CYP24A1, TFPI2, ADM, SLC41A1, SLC7A5, RAI14,
RPL23A, SCD, ITGA3, CD63, LAPTM4A, GDI1, FLNA, CYB5R3, GPRC5A, COL5A1, BHLHE40, MT2A, SLC27A2, C12orf75, MAP1B, GPS2, HCFC1R1, ELOB, STRA13, CS, RTL8C, LUZP6, EMP2, ACTB, LOXL2,
LSM7, UBE2Q2, ENO2, CSGALNACT1, PAPPA, FXYD5, TUBA4A, ALYREF, S100A4, FASN, YIF1A, RUVBL2, SNX6, FSTL1, WDR54, PTP4A1, ATP1B1, MYL6, SEMA4B, SEC11A, MYH9, ACADVL, ZYX, AMIGO2, UQCRC1,
NBPF10, CPNE2, ZNF286B, NNMT, PRDX5, RABAC1, TM9SF2, PKD1P1, HMGN4, RPLP0P6, NSA2, RPLP0, LGALS3, EEF1G, ATP2A2, TUBB, DGKD, LPCAT1, HIPK3, SERPINE1, S100A6, CIB1, SMIM26, SAT1, SMAD2,
KLF10, KRT7, MZT2A, EIF2B4, CCDC92, CD81, PRC1, NANP, RPS4Y1, ACTN1, ANXA4, C19orf33, EEF1B2, AXL, PKM, STAT3, TUBB3, DUSP1, QARS, SLC22A4, IGFBP7, NXN, NPTX1, XPR1, PLP2,
P4HB, SNRNP27, ELOVL7, RRAS, GLRX, S1PR3, CSRP1, SH3BGRL3, TRAM1, MT1H, FSTL3, DYNLT1, PYGL, PLOD2, GABARAPL2, MYOF, HMOX1, TSPO, AP2M1, PODXL, MISP, PMEPA1, ACLY, PLAU, LARP6,
RPS3, TEAD1, FTSJ1, ATP6AP1, GSDME, VCL, HSPB1, IER2, TMEM158, PDXK, CA12, TAGLN2, SHC1, BASP1, BET1, TBCB, MIF, ANXA8, CUTA, COL4A1, GPI, NPC1, TOB1, PYGB, AHNAK2,
H2BC12, CHCHD10, YPEL5, LDHA, GNB1, HIGD2A, VAT1, ALDOA, HPCAL1, COX8A, CD44, CAPNS1, RHOQ, PCED1B, AKR1B1, TSKU, IGFBP4, CORO1C, CHMP3, DNM1, TAGLN, ALDH9A1, TIMP2, SFN, DSP,
PTRHD1, EMP3, DUSP5, HIF1A, IGFBP3, TIMP1, ILK, FOSL2, STEAP3, NBPF15, NPC2, FN1, CTSB, NCOA4, RPSA, SPOCK1, TNS3, DUSP4, TCIM, ALDH2, UGP2, FBXO17, LSM14A, FKBP9, MT1X,
MIR4435-2HG, RPL28, OXA1L, TGFB1, TGFB1I1, TMSB10, SPARC, EIF3F, DHX40, SSR4, VKORC1, TPM1, TPBG, MAGED1, DAP3, DDIT4, SAMD11, SPCS2P4, LAMTOR1

Down-regulated or lower (306):
ACOT13, ACOX2, ADSL, AGR2, AHCYL1, AIMP2, AJUBA, AKR1C3, ANP32B, ANXA1, ANXA7, ARPC3, ASB9, ASNS, ATF4, ATP5PF, BEX3, BLOC1S2, BLVRB, BOD1, BRI3, BTF3, BZW2, C1QBP, CCN1,
CCNB1, CCNG1, CCNYL1, CCT3, CDC123, CDK1, CDK2AP1, CEMIP2, CENPW, CEP15, CHAC2, CHCHD3, CIAO2A, CIAO2B, CISD1, CKS1B, CKS2, COMMD8, COPS3, COQ5, COTL1, COX11, COX7A2, COXFA4L3, CRLF3,
CTSL, CXCL5, CYB5A, DAZAP2, DBF4, DDX21, DDX47, DEK, DERA, DIABLO, DKK1, DNAJA1, DNTTIP2, EI24, EIF4A1, EIF4H, EMG1, ENOPH1, EPDR1, EPHX1, ERH, ERP29, ETFB, F2RL1, FABP5,
FAU, FBL, FGG, FSAF1, GARS1, GCLC, GCLM, GEMIN6, GINS1, GLA, GLO1, GLRX5, GMNN, GNG11, GNPDA1, GPAT3, GPX4, GSR, GSTO1, GTF3C6, GYG1, H1-0, H2AZ1, H3-3B, HDGF,
HINT2, HMGN1, HMGN3, HMMR, HNRNPA3, HNRNPAB, HNRNPC, HSP90AA1, HSPA1A, HSPA1B, HSPA8, HSPE1, IARS1, ID1, ID2, ILF2, IMP3, IMPA1, INSL4, ISCU, ITGAE, JAGN1, JPT1, JUP, KCTD9,
KLHL15, KPNA2, KRT18, KTN1, LASP1, LBR, LIN28B, LOC100129361, LOC728825, LSM5, MAD2L1, MAIP1, MALL, MCM2, ME1, MELK, MIR1244-3, MMD, MORF4, MORF4L1, MRPL13, MRPL15, MRPL3, MRPL42, MRPL51,
MRPS23, MRPS33, MT-ND2, MTCH1, NAE1, NARS1, NDUFA9, NGRN, NOP10, NOP58, NOPCHAP1, NPM1, NQO1, NQO2, NTS, NUP35, NUP37, NXT1, OAZ1, ODC1, OSBPL9, PARP2, PBK, PCLAF, PCNA,
PCYOX1, PFDN2, PFDN4, PLA2G4A, POMP, PON3, POP5, PPIL1, PPT1, PRAME, PRDX1, PRKAR1A, PRPSAP2, PRR13, PSAT1, PSMA1, PSMA3, PSMA4, PSMA6, PSMB1, PSMB3, PSMB4, PSMB7, PSMC1, PSMC4,
PSMC5, PSMC6, PSMD12, PSMD14, PSMD3, PSMD4, PSMG2, PTDSS1, PTGES3, PTGR1, PTGS2, PTMA, PTP4A2, PTTG1, RAB10, RAB5IF, RAN, RBM4, RHNO1, RPA3, RPL22L1, RPL26, RPL36, RPL36AL, RPL9,
RPS20, RPS25, RPS26, RPS3A, RRS1, RSL24D1, RTRAF, RUMY4, S100A10, SAE1, SDCBP, SEC13, SERPINB9, SET, SETP4, SINHCAF, SKA2, SLC38A2, SLC51B, SLIRP, SMNDC1, SNAPC5, SNRPB, SNRPB2, SNRPD1,
SNRPD3, SNRPF, SNRPG, SOD1, SPCS1, SPDL1, SPP1, SRGN, SRP19, SRSF9, SRXN1, STARD3NL, STEAP1, SYPL1, TBCA, TDP2, TESC, TIMM10, TIMMDC1, TMA7, TMCO1, TMED2, TMEM14B, TMEM14C, TMEM167A,
TMEM258, TMX1, TOMM5, TOMM6, TPX2, TRIAP1, TRIM16, TSPAN13, TUBA1C, TVP23B, TXN, UBA2, UBE2C, UBE2E1, UBE2R2, UBE2T, UBE2V2, UCP2, UPP1, UTP18, VBP1, VDAC2, VDAC3, VPS25, VPS26A,
YWHAE, YWHAZ, ZCRB1, ZMAT2, ZNG1A, ZWINT

Study: GSE39733
